Gene set: bucladesine-5886
Species: Homo sapiens
Database: Harmonizome dataset CMAP Signatures of Differentially Expressed Genes for Small Molecules
Set type: small molecule perturbation
Association: gene-small molecule associations by differential expression of gene following small molecule perturbation
Measurement: gene expression by microarray

Increased expression (99):
RANGAP1, CRTC1, ALDH4A1, SERPINB13, GRM4, FLT4, DSCAM, CPNE7, MMP25, TNC, NNAT, KRIT1, MLLT10, OSMR, ARHGEF16, ROM1, PTBP3, FLOT2, TK2, SCN10A, GJA9, CDH19, PLBD1, ARSB, HTR1F,
CACTIN, PLCL2, CCNT2, NEB, CACNA1G, BAHCC1, LRRK1, IL1RAPL2, GBP1, MADCAM1, PTPRS, ADAM22, ARHGEF2, PRKCA, FAM186A, TRIM22, WIPF1, ITGAL, SYMPK, AVL9, USP5, FBXW10B, KPNA5, HNRNPU, PLD2,
RNF39, TIMM50, DAAM2, SCARF1, KCND3, ADAM23, AQP9, TEX13B, FRS2, DLX4, TCF4, SOS2, DHODH, PRMT2IP, GNS, PCOLCE, PCDHGA10, TENM1, MAP3K5, MLANA, UBOX5, CSF1R, DNAJC4, ZNF79, IRF4,
AMACR, GUCY1B2, ZBTB18, RUNX1, SLC12A4, DCLK1, SSTR4, NCKIPSD, TCP11L1, KCNH6, PTPN21, RPS3A, DZIP1, RBM38, NUDT6, DNAJA4, PAOX, YY1, TTC38, PHOX2A, GNRHR, OR2F1, CISH, LMO7

Decreased expression (99):
- ACSL4 (acyl-CoA synthetase long chain family member 4)
- ACYP1 (acylphosphatase 1)
- ADAT1 (adenosine deaminase tRNA specific 1)
- AMDHD2 (amidohydrolase domain containing 2)
- ANKRD13C-DT (ANKRD13C divergent transcript)
- ANKZF1 (ankyrin repeat and zinc finger peptidyl tRNA hydrolase 1)
- APOLD1 (apolipoprotein L domain containing 1)
- ARL14 (ARF like GTPase 14)
- ATAD2B (ATPase family AAA domain containing 2B)
- BAHD1 (bromo adjacent homology domain containing 1)
- BICRA (BRD4 interacting chromatin remodeling complex associated protein)
- BRAF (B-Raf proto-oncogene, serine/threonine kinase)
- CDH7 (cadherin 7)
- CDKL3 (cyclin dependent kinase like 3)
- DHX35 (DEAH-box helicase 35)
- DLL3 (delta like canonical Notch ligand 3)
- DMTN (dematin actin binding protein)
- DNAJB2 (DnaJ heat shock protein family (Hsp40) member B2)
- DOCK1 (dedicator of cytokinesis 1)
- EGF (epidermal growth factor)
- FBXL15 (F-box and leucine rich repeat protein 15)
- FCHO1 (FCH and mu domain containing endocytic adaptor 1)
- FCHSD2 (FCH and double SH3 domains 2)
- FPGS (folylpolyglutamate synthase)
- FRAT2 (FRAT regulator of Wnt signaling pathway 2)
- FUT1 (fucosyltransferase 1 (H blood group))
- GIT1 (GIT ArfGAP 1)
- GLT8D2 (glycosyltransferase 8 domain containing 2)
- GNA13 (G protein subunit alpha 13)
- GNAZ (G protein subunit alpha z)
- GPATCH3 (G-patch domain containing 3)
- H2AC13 (H2A clustered histone 13)
- HOOK1 (hook microtubule tethering protein 1)
- IRF2 (interferon regulatory factor 2)
- JUNB (JunB proto-oncogene, AP-1 transcription factor subunit)
- KHDRBS2 (KH RNA binding domain containing, signal transduction associated 2)
- KIAA1549L (KIAA1549 like)
- KLHL28 (kelch like family member 28)
- KMT5A (lysine methyltransferase 5A)
- LCMT1 (leucine carboxyl methyltransferase 1)
- LRRC15 (leucine rich repeat containing 15)
- LYPD3 (LY6/PLAUR domain containing 3)
- MACO1 (macoilin 1)
- MAN2C1 (mannosidase alpha class 2C member 1)
- MAP3K2 (mitogen-activated protein kinase kinase kinase 2)
- MAPK3 (mitogen-activated protein kinase 3)
- METTL25B (methyltransferase like 25B)
- MFSD12 (major facilitator superfamily domain containing 12)
- MNX1 (motor neuron and pancreas homeobox 1)
- MVP (major vault protein)
- NACA2 (nascent polypeptide associated complex subunit alpha 2)
- NDP (norrin cystine knot growth factor NDP)
- NOL6 (nucleolar protein 6)
- NRBP1 (nuclear receptor binding protein 1)
- NXPH4 (neurexophilin 4)
- OR7E156P (olfactory receptor family 7 subfamily E member 156 pseudogene)
- PGAP6 (post-GPI attachment to proteins 6)
- PGGT1B (protein geranylgeranyltransferase type I subunit beta)
- PHC1 (polyhomeotic homolog 1)
- PLAC8 (placenta associated 8)
- PMCHL1 (pro-melanin concentrating hormone like 1 (pseudogene))
- POLM (DNA polymerase mu)
- POLR3D (RNA polymerase III subunit D)
- POMZP3 (POM121 and ZP3 fusion)
- PRF1 (perforin 1)
- PRKCD (protein kinase C delta)
- PSMB8 (proteasome 20S subunit beta 8)
- PXMP4 (peroxisomal membrane protein 4)
- RAD54L2 (RAD54 like 2)
- RASA2 (RAS p21 protein activator 2)
- RASSF8 (Ras association domain family member 8)
- RIGI (RNA sensor RIG-I)
- RNF121 (ring finger protein 121)
- RNF25 (ring finger protein 25)
- RNF31 (ring finger protein 31)
- RPL10L (ribosomal protein L10 like)
- RPS6KA1 (ribosomal protein S6 kinase A1)
- RUFY2 (RUN and FYVE domain containing 2)
- SAYSD1 (SAYSVFN motif domain containing 1)
- SERPINB2 (serpin family B member 2)
- SH3BGR (SH3 domain binding glutamate rich protein)
- SIAH2 (siah E3 ubiquitin protein ligase 2)
- SIX1 (SIX homeobox 1)
- SLC25A23 (solute carrier family 25 member 23)
- SOD3 (superoxide dismutase 3)
- SPAG4 (sperm associated antigen 4)
- TBC1D19 (TBC1 domain family member 19)
- TLN1 (talin 1)
- TMC7 (transmembrane channel like 7)
- TNFRSF14 (TNF receptor superfamily member 14)
- TRPC5 (transient receptor potential cation channel subfamily C member 5)
- TSKU (tsukushi, small leucine rich proteoglycan)
- TTBK2 (tau tubulin kinase 2)
- VASH2 (vasohibin 2)
- WBP2 (WW domain binding protein 2)
- ZBED1 (zinc finger BED-type containing 1)
- ZHX2 (zinc fingers and homeoboxes 2)
- ZNF232 (zinc finger protein 232)
- ZNF324 (zinc finger protein 324)
